rifampicin-4126
Homo sapiens, Harmonizome dataset CMAP Signatures of Differentially Expressed Genes for Small Molecules

Set type: small molecule perturbation
Association: gene-small molecule associations by differential expression of gene following small molecule perturbation
Measurement: gene expression by microarray

Increased expression (100):
ZNF682, ADAP2, FBXO21, SLC52A1, CACNB1, ELAVL3, HSPG2, LRP12, NOL10, GPR137, SOX15, ZNF79, PLCD1, SLC12A4, ADAM22, SNRNP200, GLP1R, SGCD, MAST3, CLDN11, PRB3, TRPM8, SHOX2, MEFV, PRDX2,
GPR176, CAMK1D, CYP2A7, PPP2R1B, TBL1Y, BAZ1B, FAIM2, CREBZF, MX2, KCNN1, CRY2, TRMT9B, HOXA10, VN1R1, FBN2, ATXN2L, ALCAM, TOX, MFSD6, POU3F4, SNCG, CD8A, NR6A1, MTAP, EDNRA,
CYP3A5, TBC1D2, DNMT3A, MAGEA12, ACACB, SATB2, BLTP3B, TRIM44, GPR161, PCDHGA8, SPRR2B, FST, ETV7, TUBA3C, NDUFA2, TEX14, SDS, TNFRSF10C, CDC42EP3, UCHL1, PLD1, ALDH2, HLA-DRA, SSPN, PIK3IP1,
GNAT2, TOR4A, BUB1, RASIP1, GJA9, TSC2, FLOT1, H1-5, CYP4F12, MARK2, PCDHB13, SPEG, CRHR1, NF2, AKR1B1, ARSD, ESR1, GPR143, CPB1, HPX, ALDOB, PARG, STAT4, PDCD4, TCF3

Decreased expression (97):
ABLIM3, ACKR5, APBB3, ARHGEF26, ASIC3, B3GNT4, B9D2, BCORL1, C10orf95, CCNO, CDK3, CDK6, CHRNA9, CIAO3, CLBA1, CLCN2, CLGN, CORT, CUL9, CWF19L1, CYP17A1, CYP26A1, DAGLA, DENND5B, DNAJA4,
DOK5, DRC9, ELOA2, EN2, ENO2, EPX, FAM120C, FAM131A, FARP2, FBXL2, FBXL8, FGF23, FGL1, FLJ21369, FOXN2, FRMD1, GADD45G, GAMT, GNG13, GRB7, GRIP2, GUCY1B2, H2AC14, H2AC15, HCFC1,
HMOX1, IFITM1, IGFLR1, KCNK10, KCNS1, KRT83, LARP6, LIN7B, LINC00597, LMTK2, LZTR1, MAPK8, MED15, MICAL1, MST1, NIPAL2, NPY4R, NPY6RP, OPRPN, PARP3, PDE8B, PIP5K1C, PKD1L1-AS1, POM121L2, POPDC3,
PORCN, PPP2R3B, PTPN14, RAB3A, RNF121, ROBO3, SAMD9, SCN10A, SMARCD1, SNTA1, SPAG4, TARP, TCN1, TH, TMEM254, TNFSF9, TNS2, TRAIP, TWF2, VIM, ZNF282, ZNF304
